CPC016 NPC 24H-norethynodrel-10.0
Homo sapiens, Enrichr library LINCS L1000 Chem Pert

Set type: genes differentially expressed after treatment with a drug or compound
Resource: https://clue.io/

Up-regulated or higher (32):
- ADH5 (alcohol dehydrogenase 5 (class III), chi polypeptide)
- ADK (adenosine kinase)
- ASPN (asporin)
- ASRGL1 (asparaginase and isoaspartyl peptidase 1)
- BCL6 (BCL6 transcription repressor)
- CEP76 (centrosomal protein 76)
- COMMD8 (COMM domain containing 8)
- COPS7B (COP9 signalosome subunit 7B)
- CTTN (cortactin)
- DLEC1 (DLEC1 cilia and flagella associated protein)
- DMWD (DM1 locus, WD repeat containing)
- DYRK1B (dual specificity tyrosine phosphorylation regulated kinase 1B)
- EPOR (erythropoietin receptor)
- ESR1 (estrogen receptor 1)
- FRZB (frizzled related protein)
- GZMA (granzyme A)
- INO80B (INO80 complex subunit B)
- ITGA2B (integrin subunit alpha 2b)
- MLEC (malectin)
- MTCL1 (microtubule crosslinking factor 1)
- MVB12B (multivesicular body subunit 12B)
- OGFOD1 (2-oxoglutarate and iron dependent oxygenase domain containing 1)
- PTK2B (protein tyrosine kinase 2 beta)
- RBM15B (RNA binding motif protein 15B)
- RRP8 (ribosomal RNA processing 8)
- SGCB (sarcoglycan beta)
- TBC1D1 (TBC1 domain family member 1)
- TM4SF1 (transmembrane 4 L six family member 1)
- TNFRSF11B (TNF receptor superfamily member 11b)
- USP7 (ubiquitin specific peptidase 7)
- UTP14A (UTP14A small subunit processome component)
- XK (X-linked Kx blood group antigen, Kell and VPS13A binding protein)

Down-regulated or lower (21):
ZNF93, CDH2, SLC38A6, ZNHIT1, ZRSR2, SLC22A1, CDC42BPA, HNRNPL, SLC38A7, FOXO3, RPL31, FUBP1, CCHCR1, BMP3, LINC00574, PLXDC1, ERC2, MFNG, CDH4, ZPBP, PODXL
